# Senicapoc

Organism: Homo sapiens
Source: Enrichr library LINCS L1000 Chem Pert Consensus Sigs
Set type: genes differentially expressed after treatment with a drug or compound
Resource: https://maayanlab.cloud/sigcom-lincs/#/Download

Up-regulated or higher (245):
ABCC4, ACP5, ACTA1, ACTN1, ALDH8A1, ANXA3, APOBEC3B, ARMCX2, AURKB, AUTS2, AZGP1, BANF1, BCAM, BEX4, BMP2, BPI, BSPRY, BST2, C1RL, C7, C9, CARMIL1, CASD1, CCDC85B, CCL5,
CCN3, CCNA2, CCNB2, CD52, CD59, CD74, CD84, CD8A, CD9, CDA, CDC42EP3, CDH16, CEACAM1, CEACAM6, CENPU, CETN2, CHFR, CITED2, CKAP4, CKB, CLCA2, CLDN3, CLEC7A, CLGN, COG7,
COL4A3, COL4A6, CRISP3, CRP, CST5, CTBP2, CTSC, CXCL13, CXCL9, DCPS, DGKZ, DLK1, DNM1L, DPYD, E2F2, EBAG9, ENC1, ENG, ERGIC2, ETNPPL, EXT1, FAIM, FBXO21, FCN1, FHOD3,
FOLR1, FOXC1, FST, FXYD2, GALC, GALNT14, GALNT3, GALNT7, GLS, GOLT1B, GOT1, GPNMB, GPRC5A, GPX3, GRAMD4, GUK1, HACD1, HMMR, HSD17B11, ICA1, ID1, ID3, IFITM1, IKZF1, IL13RA2,
IL2RG, IL7R, INPP5A, IQCE, ITGA8, ITGB2, JCHAIN, KIF11, KLK2, KLK3, KRAS, KRT14, KRT18, KRT23, KRT7, KYNU, LAPTM4B, LBH, LDOC1, LPAR6, LSP1, LTF, LUZP1, LXN, LY96,
MAD2L1, MAN1C1, MAP3K5, MAP7, MB, MEIS2, MGAM, MICAL2, MMP8, MMP9, MRPL12, MRPL40, MRPS35, MSMB, MSMO1, MSRB2, MXRA7, MYB, NDFIP1, NFE2, NKX3-1, NMU, NPY, NUDT9, NUSAP1,
OAT, ORC4, OTULINL, OXR1, P4HA1, PBX3, PCLO, PCP4, PDLIM3, PDLIM7, PEG10, PFN1, PFN2, PGAM1, PHACTR2, PIP, PITPNC1, PKD2, PKIG, PKM, PLBD1, POLR2I, PPP1R3C, PPP3CB, PRDX4,
PRKAR2B, PRPF4, PRTN3, PTGER4, PTPRO, QDPR, QPCT, QPRT, RAB38, RACGAP1, RANBP1, RAP1GAP2, RBM38, RBM47, RHOB, RND3, RNF167, RPA3, RRM2, RTL8C, SCNN1A, SDCBP, SEMA3C, SH3BGRL, SH3TC1,
SINHCAF, SIRT3, SIX2, SKAP2, SLC14A1, SLC25A14, SLC25A32, SLC25A36, SLC3A1, SLCO4C1, SMCO4, SMURF2, SNCA, SORBS2, SPAG1, SPP1, SRD5A1, SST, STAT1, SVIL, TACSTD2, TAF15, TARBP1, TARP, TAX1BP3,
TBC1D4, TGM2, TIMP1, TOX, TOX3, TRAPPC3, TSPYL5, TUBA1A, TUBA4A, TUFT1, UBE2M, VEGFC, WFDC1, XCL1, YWHAH, ZNF274, ZNF331, ZNF395, ZNF586, ZNF91

Down-regulated or lower (246):
LAMA2 MFAP2 SYNM HOXC6 LAMP5 ACLY HMOX1 EMP2 GLDC TNFAIP6 PLP1 SELENOP LMO2 STT3A FRZB LRP4 TRIM9 SCUBE2 S100B COQ8A MYRF HOXB7 PLCE1 OPHN1 XPO7
CXCL14 ALDH1A1 CA2 TUBB2B BEX1 CHN1 PTN GCNT3 DLC1 TRH CES1 CSPG5 LAMA3 RBM6 GAD1 MAOA SLC1A3 COL14A1 GPHN USP7 ISLR CD99 SLC1A4 SCRG1 SMC1A
GLUL B4GALT4 PSD3 IGF1 PLLP TMEM255A S100A10 CLU MATN2 LASP1 TMEM176B DHRS2 RASSF2 WNT5A RTN1 VSNL1 ANO1 CNDP2 TXN ATP1A2 PNN PMP2 OLFML3 EMP1 CES3
CSF2RB ACKR3 PLAAT3 BCAS1 MPPED2 NLGN4X RAMP1 HEATR1 HBB PEX11A FCGBP LAMA4 SERPINH1 LPL CXADR GPM6B SCD5 EPPK1 BMP4 NFE2L1 PSAT1 ECM2 ISG20 ITPKB CALCOCO2
MERTK HEPH SERPINA1 FABP4 SYBU MYLK CASP10 SLC39A14 RBM34 KLK10 TFF1 FKBP11 PTPRZ1 ADGRF5 NRN1 NCK1 PTPRE DDX21 HNRNPH1 ACSL5 KITLG ASMTL DAXX PTGER3 AKR1C3
TSPAN7 SERPINA5 P2RX4 RPS6KA5 DOCK9 PLK3 PLXDC1 PDZD2 ARPP19 ZW10 NPR2 COL5A2 SLC30A1 MAB21L2 ABCG2 MMP3 SPARCL1 HEY2 FCGRT MBOAT7 LOXL2 F13A1 SCG2 MDM2 PCSK5
EGFL6 ANXA1 COBL CTNNB1 GRIA2 GRHPR ANOS1 PLSCR4 CHI3L1 ITM2C ITGA6 STON1 TMEM100 PLS3 TFF3 MXRA5 VCP SCGB2A2 PTPRG CHRNA3 CTSE PCOLCE AHNAK EEF1A2 COLEC12
MTUS1 MAFB PSMD11 TIMP4 ESR1 QKI PUF60 APBB2 MAOB CDKN2C SUV39H1 CLIC5 WIF1 VWF SORBS1 CLDND1 ABCA1 ADH5 ABHD6 NCAN RBP1 BHLHE41 PIR PTCH1 UST
LGALS4 SPINK1 NID1 PCDH9 ASS1 MORC4 FBLN2 ABHD4 ADGRG2 MYO1B MSLN ELOVL2 ZFHX4 SLC24A3 MGLL PDE4B CYP4B1 LAMB1 CIAO3 POSTN BTG3 GRAMD2B CD55 TTC39A MET
MRPS2 CASP2 FGF1 AHNAK2 TM4SF4 MSX1 NT5E JAM2 LRIG1 TEX10 ANKRD11 ANPEP ZBTB20 SPRY1 TUBB2A OXA1L RCAN1 GBP2 TWIST1 MME PODXL
